Pimitespib_A-427
Homo sapiens, Harmonizome dataset Tahoe Therapeutics Tahoe 100M Perturbation Atlas

Pimitespib perturbation in A-427 cell line (Tahoe Therapeutics)

Set type: drug perturbation
Association: gene-drug perturbation associations by differential expression of gene following drug perturbation
Measurement: gene expression by RNA-seq

Increased expression (100):
NLGN1, HSP90AA1, HSP90AB1, VIM, SEMA3A, BIRC3, SERPINB2, SCD, CALR, HSP90B1, HMGA2, AHNAK, PCDH7, HSPD1, ROBO2, DST, CANX, ENO1, RAB7A, YAP1, ADIPOR2, UBC, CTNNA1, RIMS2, HNRNPA2B1,
PTGES3, RASAL2, GAPDH, MMP12, LRRTM4, ALDH1A1, SLC7A11, CUBN, SMC4, LDHA, EHBP1, NHSL1, IMMP2L, TUBA1B, ERC1, PDIA3, TPM4, AKAP12, SMURF2, KCNQ5, PRKDC, UAP1, HSPA5, ANXA1, TPI1,
SNCA, SEMA3C, PMEPA1, PITPNC1, ZSWIM6, HSPA9, MYL6, PDGFC, HSPH1, LPP, CEP112, ERBB4, FNDC3B, CDK6, SFPQ, CMIP, PCBP2, PSMD14, EIF4G3, ANKS1B, EIF4G1, CCT5, ERBIN, SYNE2, EEF2,
SETX, APLP2, SRGAP1, CCT6A, P4HB, DIAPH3, PDE4D, ARID1B, PDIA4, ASAP1, LOC102724023, HNRNPA1, MKI67, HIVEP2, TBL1XR1, DNAJC5, DNAJA1, EDARADD, UBE2E2, PDIA6, DLC1, EXOC4, MACF1, HNRNPD, AGAP1

Decreased expression (100):
- AREG (amphiregulin)
- RPS2 (ribosomal protein S2)
- SLC2A3 (solute carrier family 2 member 3)
- ATP5F1B (ATP synthase F1 subunit beta)
- RPL37A (ribosomal protein L37a)
- ERRFI1 (ERBB receptor feedback inhibitor 1)
- RPS29 (ribosomal protein S29)
- RPL38 (ribosomal protein L38)
- RPL35A (ribosomal protein L35a)
- RPS23 (ribosomal protein S23)
- RPS19 (ribosomal protein S19)
- RPL36 (ribosomal protein L36)
- LUC7L3 (LUC7 like 3 pre-mRNA splicing factor)
- MYL12A (myosin light chain 12A)
- RPL31 (ribosomal protein L31)
- RPS13 (ribosomal protein S13)
- RPL11 (ribosomal protein L11)
- RPL26 (ribosomal protein L26)
- EIF1 (eukaryotic translation initiation factor 1)
- BIRC2 (baculoviral IAP repeat containing 2)
- MGAT4C (MGAT4 family member C)
- ATP11A (ATPase phospholipid transporting 11A)
- RPL9 (ribosomal protein L9)
- PNISR (PNN interacting serine and arginine rich protein)
- RPS6 (ribosomal protein S6)
- KDM3A (lysine demethylase 3A)
- BRWD3 (bromodomain and WD repeat domain containing 3)
- KMT2E (lysine methyltransferase 2E (inactive))
- CCNL1 (cyclin L1)
- RPS3 (ribosomal protein S3)
- CNRIP1 (cannabinoid receptor interacting protein 1)
- KIF5B (kinesin family member 5B)
- GOLGA4 (golgin A4)
- RPS25 (ribosomal protein S25)
- NCOR1 (nuclear receptor corepressor 1)
- ZBTB20 (zinc finger and BTB domain containing 20)
- NKTR (natural killer cell triggering receptor)
- RPLP2 (ribosomal protein lateral stalk subunit P2)
- BIRC6 (baculoviral IAP repeat containing 6)
- TMEM41B (transmembrane protein 41B)
- PNN (pinin, desmosome associated protein)
- RBM39 (RNA binding motif protein 39)
- FBXL20 (F-box and leucine rich repeat protein 20)
- EGLN1 (egl-9 family hypoxia inducible factor 1)
- FEZ2 (fasciculation and elongation protein zeta 2)
- CAMKMT (calmodulin-lysine N-methyltransferase)
- THOC1 (THO complex subunit 1)
- KLHL24 (kelch like family member 24)
- CAMTA1 (calmodulin binding transcription activator 1)
- HNRNPH1 (heterogeneous nuclear ribonucleoprotein H1)
- YEATS2 (YEATS domain containing 2)
- RPL13A (ribosomal protein L13a)
- ELF2 (E74 like ETS transcription factor 2)
- TRMT112 (tRNA methyltransferase activator subunit 11-2)
- RPS27 (ribosomal protein S27)
- CXADR (CXADR cell adhesion molecule)
- LRP6 (LDL receptor related protein 6)
- CEP95 (centrosomal protein 95)
- RB1CC1 (RB1 inducible coiled-coil 1)
- OGA (O-GlcNAcase)
- RPS21 (ribosomal protein S21)
- ANKRD36 (ankyrin repeat domain 36)
- TPT1 (tumor protein, translationally-controlled 1)
- RAB6A (RAB6A, member RAS oncogene family)
- RPS12 (ribosomal protein S12)
- EIF5B (eukaryotic translation initiation factor 5B)
- RPL19 (ribosomal protein L19)
- RALGAPA1 (Ral GTPase activating protein catalytic subunit alpha 1)
- SLC25A5 (solute carrier family 25 member 5)
- RSL24D1 (ribosomal L24 domain containing 1)
- ZNF217 (zinc finger protein 217)
- SLC38A2 (solute carrier family 38 member 2)
- RPS15 (ribosomal protein S15)
- TAF1D (TATA-box binding protein associated factor, RNA polymerase I subunit D)
- BAZ2A (bromodomain adjacent to zinc finger domain 2A)
- UQCRB (ubiquinol-cytochrome c reductase binding protein)
- SLC25A3 (solute carrier family 25 member 3)
- RPL36A (ribosomal protein L36a)
- NEK7 (NIMA related kinase 7)
- EDN1 (endothelin 1)
- WDR45B (WD repeat domain 45B)
- TNPO1 (transportin 1)
- RPS8 (ribosomal protein S8)
- THOC2 (THO complex subunit 2)
- ZNF292 (zinc finger protein 292)
- MON2 (MON2 regulator of endosome-to-Golgi trafficking)
- TMEM39A (transmembrane protein 39A)
- RPS11 (ribosomal protein S11)
- MAP3K2 (mitogen-activated protein kinase kinase kinase 2)
- PPP2R2A (protein phosphatase 2 regulatory subunit Balpha)
- PTMA (prothymosin alpha)
- RPL32 (ribosomal protein L32)
- CPOX (coproporphyrinogen oxidase)
- PUM2 (pumilio RNA binding family member 2)
- GOLT1B (golgi transport 1B)
- BBX (BBX high mobility group box domain containing)
- APBB2 (amyloid beta precursor protein binding family B member 2)
- NABP1 (nucleic acid binding protein 1)
- CDK19 (cyclin dependent kinase 19)
- NR2F1 (nuclear receptor subfamily 2 group F member 1)
